# Cldn18 KO mouse GSE48443 sample 55

Organism: Mus musculus
Source: Enrichr library Gene Perturbations from GEO
Set type: genes differentially expressed after knockdown, knockout, mutation or overexpression of the named gene
Resource: http://www.ncbi.nlm.nih.gov/geo/

Up-regulated or higher (246):
Tmprss2 H2-Aa Them6 B9d1 Cdc42ep3 Ear10 Fpr2 Wnt3a Lgi3 Tmem120a Slc17a2 Hspb1 Depp1 Cxcl14 H2-M2 Spp1 Arhgap8 Fbxo4 Tmc4 Mical2 Adora2b Clip4 Cotl1 Rasl11a Ndufc2
Hsph1 Lamb3 Mrps9 Mrps21 Gpr171 Lamp3 Bcl2a1c H2-Ab1 Fbp2 Bax Prr15l Ang Ramp1 Sp5 Yipf2 Prss8 H2-Q5 Ldha Clu Ctsk Per2 F10 Mgst3 Rasl11b Sel1l3
2610028H24Rik Hspb8 H2-DMb1 Ly6e Psmb1 Aqp5 Nipa1 Gstt1 Tspan8 Ociad2 Cyp2b23 Ctsh Ciart Cyp4v3 Apoc1 Cd86 Mrps6 Tlr2 Rem2 Lrrk2 Cox6a2 Alad Il33 Hc Rab15
Stxbp2 Tmem252 Serpinb6b Prdx5 Pgc Tmem139 Slc26a4 Tmod1 Rnase4 Bhlhe40 Cyp2b10 Cdkn1a Rnu6 Tmem54 Arl11 Fcgr4 Plekhb1 Atp5pb Cyba Lbp Gde1 Mfap5 Scarb2 Msrb2 Uap1l1
Siva1 Atox1 Pla2g1b Calca Tnfaip1 Cd207 Apod Arfgef3 Hint3 Pip5k1b Chordc1 Prc1 Ccl17 Ccnd2 Tnfrsf12a Slc25a10 Ear4 Tmem33 Gmpr Areg Tceal9 Rbpjl Hsd17b10 Aox3 Ear12
Pmvk Ccl6 Atl3 Ms4a8a Il18 Nubp1 Matn4 Grb7 Rac3 Rab25 H2-Eb1 Krt8 Slc35b1 Krt7 Ssr4 Cd14 H2ac15 Cxcl16 Cib2 Itgae Tyms-ps Ebp Lman2l H2ac12 Trem2
Nnat Spg21 Psat1 Rab32 F7 Emb Hps6 Nus1 Dcakd Cftr Dctpp1 Fam117a Klc3 C1qb Bbln Cd74 Stard3nl Npc2 Ffar4 Ifi27 H2ac22 Napsa Trip6 Trap1 Tmem208
Tmem42 Hs3st3a1 Cd9 Commd6 Lcn2 Chia1 Tmem79 Txnl4a Pafah1b3 Sftpa1 Kcnk1 Ubl4a Tnn H2-DMa Dbp Gja1 Cdh16 Chrnb1 Lipf Psca Fgd2 Rangap1 Ccdc120 Flot1 Chil3
Stbd1 Cmtm8 Rgcc Atp1b1 Cldn4 Ifit3 Cldn3 Tspan2 Sema4f Anxa5 Mat1a Krtcap3 Tacstd2 Irx1 Fbxo2 H2-Ea Dcxr Wfdc2 Slc44a3 Lgals3 Clec4n Ttc36 Klf5 Enpp5 Ctps1
Slpi Ifi30 Acsl5 Krt18 Ms4a6d Nsun4 Epop Krt19 Ear2 Adk Mal C6 C1qtnf4 H2ac18 Elovl1 Mxd4 Wnt2 Krt79 Tlcd4 Pon3 Tmem62

Down-regulated or lower (354):
Aard, Loricrin, Aatk, Abi3, Ackr5, Acta1, Acta2, Actn2, Acvrl1, Adcy4, Adcy8, Adgrl4, Aebp1, Ahsp, Akap12, Alas2, Aldh2, Aldh3a1, Angpt2, Ankrd1, Aoc3, Ap1ar, Aplnr, Aqp1, Arap3,
Arel1, Arhgap29, Arhgef15, Arhgef3, Armcx1, Armcx2, Asprv1, Atf3, Atf5, Atp2a1, Atp2a3, Atp6v1d, Bcas1, Bcl6b, Bex2, Bex4, Bgn, Bmp3, Bmper, C1qtnf2, Ca4, Calcrl, Camp, Cavin2, Ccl21a,
Ccl21b, CCL21C, Ccn1, Ccn2, Ccn5, Cd177, Cd47, Cd69, Cd79a, Cd93, Cdh5, Cdo1, Cdr2, Cebpb, Cemip2, Chi3l1, Chst1, Chst2, Chst3, Chst7, Ckm, Cldn18, Clec2d, Clk4, Cnfn,
Cntn1, Col5a1, Col6a2, Colgalt2, Cox4i2, Cp, Csrnp1, Ctse, Cx3cl1, Cyp2d22, Cyria, Cysrt1, Cyth3, Cytl1, D16Ertd472e, Dcn, Defb4, Dennd2b, Dennd3, Des, Dgkg, Dnajb1, Dusp1, Ece1, Ednrb,
Egr1, Egr2, Ehd4, Eln, Emcn, Eng, Enpp2, Epas1, Errfi1, Esm1, Esyt3, Ets1, Ets2, F13a1, Fam107b, Fam25a, Fcho2, Fcmr, Fermt2, Fgf7, Fkbp9, Flt1, Fmo1, Fos, Foxo1,
Fzd2, G0s2, Garre1, Gask1b, Gata2, Gdpd3, Gfod1, Gimap6, Gimap8, Gja5, Glb1l2, Glo1, Gm4956, Gna14, Gpc1, Gpihbp1, Gpx3, Gsn, Gucy1a1, Gucy1b1, Gyg1, Gypa, Hbb-b2, Higd1b, Hilpda,
Hlx, Hmgcs1, Hoxa5, Hoxb5, Hpgd, Hs3st1, Hsd11b1, Hspa12b, Hspa1a, Hspb6, Id1, Ier3, Ifi27l2a, Igfbp2, Igfbp3, Igfbp5, Igfbp6, Il6st, Inpp5a, Inpp5k, Jun, Junb, Klf2, Klf4, Klk1b22,
Krt13, Krt14, Krt4, Krtdap, Lamc1, Lce1d, Lce3b, Lce3c, Ldb2, LHFP, Lmo2, Lox, Loxl1, Lrrn3, Ltbp4, Ltf, Ly6a, Ly6c1, Lypd3, Lyve1, Lyz1, Marcks, Mcam, Meis1, Meis2,
Mfap4, Mfge8, Mgll, Mgst1, Mmrn2, Myh10, Myh11, Myh8, Myl1, Mylk, Mylpf, Myzap, Mzb1, Ncald, Nck2, Ndn, Nfib, Ngp, Nid1, Notch3, Notch4, Nox4, Nrarp, Nrp1, Nuak1,
Nupr1, Palld, Pcdh1, Pcdh17, Pcolce, Pcolce2, Pdgfb, Pdgfra, Pdgfrb, Pecam1, Pid1, Pitpnc1, Pkia, Plac8, Plekha2, Plod2, Plpp1, Plpp3, Plscr4, Plvap, Podxl, Pon1, Pou6f1, Ppbp, Ppp1r15a,
Prelp, Prkcb, Pkd2, Prkg2, Pros1, Prrc2b, Ptprb, Rasgrp3, Reck, Reln, Retnla, Rftn2, Rgs12, Rhoj, Ripply3, Zfp36, Rnf144a, Rpl22, Rpl36a, Rptn, Rsad2, Rtl8a, Rusc2, Samd5, Satb1,
Scara5, Scarf2, Scel, Scnn1b, Scnn1g, Scube2, Sdc2, Sdc3, Sdf4, Sema3f, Sema5a, Serpina3c, Serpinb12, Serping1, Sertad1, Sgk1, Sh3bgrl, Sik1, Slc13a4, Slc16a9, Slc1a4, Slc25a25, Slc4a1, Slc7a10, Slco2a1,
Smad6, Smarca2, Snca, Snn, Sod3, Specc1l, Spon2, Spop, Srsf5, Srsf6, St3gal6, St6gal1, St8sia4, Stab1, Stard8, Stmn2, Stx12, Sulf1, Tbx2, Tcf4, Tek, Tgfbr3, Thbd, Thsd1, Tie1,
Timp2, Tmcc2, Tmem100, Tmem106b, Tmem204, Tnnc1, Tnnc2, Tnni2, Tnnt3, Treml1, Tspan18, Tspan7, Uaca, Uap1, Ubc, Ube2o, Ugcg, Upf2, Vcam1, Vcl, Vegfd, Vsnl1, Vtn, Vwf, Wsb1,
Wscd1, Xpr1, Zeb1, Zfc3h1

Study: GSE48443
